CPC020 MCF7 24H-geldanamycin-10.0
Homo sapiens, Enrichr library LINCS L1000 Chem Pert

Set type: genes differentially expressed after treatment with a drug or compound
Resource: https://clue.io/

Up-regulated or higher (124):
ABCA1, ACAN, ACAP1, ACTB, ADH5, AGPAT5, AJAP1, AKR7A2, AKT1, AMOT, AMZ2, ANKRD12, ARL4C, ATP2B2, ATP2C1, AURKA, BIRC2, C5, CALM1, CALM2, CAMLG, CAPN1, CCDC144A, CCKBR, CCL22,
CCNA2, CD81, CDH15, CDKN2D, CEP68, CHMP1B, CLCN7, CLPX, CLU, CNDP2, CRYZ, CST5, CUL5, CXCL10, CYBB, CYP2A7P1, CYP2D6, DDR2, DNAH9, DNMT3L, DSG2, DST, DTL, ECH1, EIF1AX,
ENSA, EP300, ERC2, ESR1, ETV2, FBXO24, FGA, FOSL2, FOXI1, GPER1, GTF2H3, HBS1L, HECA, HIGD1B, IGHM, IQGAP1, ITGB1, KCNK10, L1CAM, LOXL1, MIA2, MRM1, NAXD, NKAPD1, NPEPL1,
NQO2, NREP, NRG1, OGFOD3, PAGR1, PKP3, PLS1, PLXDC1, PLXNA1, PLXNB1, PODXL, POU5F1P4, PPIG, PPP1R14B, PRG4, PRX, PRY, RAB21, RFPL2, RFX1, RIMS2, RNASEH2A, RPA1, RPL18, SERPINB13,
SHC1, SIKE1, SLC22A1, SLC29A1, SLC30A10, SLC38A6, SLC38A7, SLC3A2, SOD2, SPACA9, SPINK2, SPPL2B, SRC, SRPK3, SSTR3, SYNGR3, TLCD3A, TP53BP1, TRPV6, VPS26C, VWA7, ZNF586, ZWILCH, ZWINT

Down-regulated or lower (102):
ATP2C1, CDH19, MMP2, MRPL19, SMNDC1, GAL, TBC1D16, DGKA, PAICS, ARNT, CHMP6, DPP6, MACF1, HPGDS, NR3C1, GABBR1, DNAJC4, APBA2, TNFRSF21, ZNF93, EIF4EBP1, DKC1, RRS1, IL12A, ERAP1,
CAPN2, TRAM2, SYTL2, ZYX, H2AC6, BCLAF1, FRMD4B, CHRNA4, BAHCC1, CPNE6, NUP133, HEMK1, RIGI, IMPG1, CCL5, HLA-DMA, GFER, TNIP1, MAP1LC3B, ASAP3, ARF1, ATG2B, HES1, GIP, FAM149B1,
PSMG1, RPS6, APOOL, RRP8, E2F3, ZSCAN12, ARHGAP28, GART, TRIB1, CTTN, FRMPD4, EPB41L1, NALF2, AP1M2, C2CD5, TSPAN4, CPOX, MFNG, FER1L4, ZMYM2, DSCC1, BCKDHB, ASTN1, ARFIP1, GMFG,
GRIA3, FTCD, ANXA2P3, CXCR5, ASMT, IL27RA, RFX5, BTG2, DOCK9, KIF18B, HLA-DRA, KIAA0753, CHRNG, NR3C2, FOLH1, ACOT7, GNA11, ASB4, CSH1, ESRRA, ST3GAL5, CDC25A, GABRG2, EHMT1, POP4,
C7, KIF14
